# CPC006 MCF7 6H-BRD-K56343971-10.0

Organism: Homo sapiens
Source: Enrichr library LINCS L1000 Chem Pert
Set type: genes differentially expressed after treatment with a drug or compound
Resource: https://clue.io/

Up-regulated or higher (19):
- ADCY2 (adenylate cyclase 2)
- ADH5 (alcohol dehydrogenase 5 (class III), chi polypeptide)
- AMACR (alpha-methylacyl-CoA racemase)
- ANAPC5 (anaphase promoting complex subunit 5)
- ARHGAP32 (Rho GTPase activating protein 32)
- ASAP3 (ArfGAP with SH3 domain, ankyrin repeat and PH domain 3)
- ASRGL1 (asparaginase and isoaspartyl peptidase 1)
- C2CD5 (C2 calcium dependent domain containing 5)
- CBLL1 (Cbl proto-oncogene like 1)
- CCDC92 (coiled-coil domain containing 92)
- CD33 (CD33 molecule)
- ECD (ecdysoneless cell cycle regulator)
- EIF3M (eukaryotic translation initiation factor 3 subunit M)
- MLEC (malectin)
- NPHP4 (nephrocystin 4)
- PDE4DIP (phosphodiesterase 4D interacting protein)
- RPA3 (replication protein A3)
- SMNDC1 (survival motor neuron domain containing 1)
- TRIM13 (tripartite motif containing 13)

Down-regulated or lower (29):
DDX28, DNTTIP2, ATN1, CACNA1I, CLTA, CDC40, CAV1, LAMB4, DSG2, SLC26A1, FOXC2, APOE, ATP8B4, TUBB6, CCND3, BATF, MCTP1, ATP5MJ, OPRM1, CADM4, CLCN7, CA12, ZNF148, ATP5F1D, ARHGAP28,
CREBL2, DNAJC1, NOTCH1, EDEM3
